Organism: Homo sapiens
Source: Enrichr library RNAseq Automatic GEO Signatures Human
Set type: genes differentially expressed between conditions of a GEO RNA-seq study

Up-regulated or higher (250):
ANKRD20A4P, MBOAT1, TGFBR2, TCF7, BRD9, ZNF100, RAMP1, ZNF8, TTC39C, HSF5, STX3, RPL13P12, ZNF182, AZIN2, PDZD8, SUSD3, GNA15, FBXO34, AC003006.7, MCUB, MYPOP, MGAT4A, ZNF718, JMY, LMBR1,
EXOC6B, TJP3, CAMK2N1, RP11-302M6.4, PDE9A, LACTB2, SPOCK2, HEMK2, BUB1, FLNB, DOCK8-AS1, SLC7A6, RTKN2, LCNL1, TNKS2, EPSTI1, NRSN2, CEBPB, TOMM34, PITPNC1, STAP1, AC002400.1, USP37, ZNF550, BTG1,
SATB1, TGM4, LINGO3, TRBV16, RPS26, SLC25A15, RIMBP3B, C9orf72, B3GNT2, FHIP2A, BEX4, RIC1, AUTS2, CAMK2D, KCNQ5, GTF2H2B, POLR2J2, SMN2, SLC7A5, RASGEF1B, JAK1, IL23A, CRELD2, TRBV12-4, PFN2,
SUV39H1, OXNAD1, CUX1, KCNH3, AC013264.1, VAV3, RIMKLB, CHMP4B, AHI1, RP11-577H5.5, NBPF26, MVB12B, SIRT4, SUSD2, MICAL2, BNC2, TRBV10-2, AMN, KRT8P46, TMCC3, NUDT2, RGPD1, DHRS3, ABCG1, NDUFAF8,
ZNF528, PFKFB3, ADO, EFNA1, TRAV25, R3HDM4, CLIC5, NLRP2, BACH2, ZXDA, RCAN3, CPNE1, PBX4, HDX, ENDOD1, ITM2C, FKBP5, TMEM14B, AKR7A2, KLHDC2, GTF2E2, CRTC3, TRBV24-1, ZBED1, PDE7A,
FKBP11, CTD-2583A14.9, SLC12A7, LEF1, SLC37A1, TRAV30, IKZF4, IKZF2, TNFSF10, PIK3IP1, RP11-1277A3.2, SPAG16, IL18R1, PSKH1, ZNF595, CMPK2, GFPT2, RPS2, FURIN, LRRC8C, MT1L, PARP8, PRH1-PRR4, NIBAN2, EMC8,
RIMS3, SPRY1, CENPBD1P, XRRA1, ABTB3, RP11-382A20.3, RP11-61L23.2, PDXP, SMAP2, TRBV3-2, PRKX, CTSO, FAM53A, PRUNE2, GCHFR, ERN1, NRIP1, RPL3P2, C12orf42, HYI, SCARB2, TRAV23DV6, SIPA1L1, VPS4A, AGPAT5,
ZNF890P, SAMSN1, CCDC50, TRBV21-1, AC083899.3, MAP2K3, AL109923.1, CD160, IL7R, HMGA1, CCDC106, MGAT5, NLRP6, TNFRSF10A, EGFR, NBL1, APP, NPIPB6, CCDC66, NSG1, AC003002.4, ZNF616, NCAM1, FMNL3, ADAMTS10,
SOX4, POU3F3, KLRC1, SNX16, THRA, PELI2, MAPK8IP3, GGA2, MX1, MACROH2A2, ZNF30, AC241377.1, FBXO10, SMG1P3, FAM241B, RNASEK-C17orf49, CDC42EP4, TMEM123, SCCPDH, HSF1, BMAL1, ZBED4, TRBV29-1, PDE3B, HERC2P2,
HLA-DRB5, CEP70, PCSK1N, CNKSR2, RP11-814E24.3, LRFN2, PLXND1, TICAM2, ATP6V1G2-DDX39B, RPL9P8, FAM3C2P, PON2, MAP9, DOCK5, CHD7, CTD-3138B18.4, BEND4, APBB1, DUSP16, SOCS4, NBPF15, CTC-454I21.3, RSAD1, TRIM44, TLE1

Down-regulated or lower (250):
A2M, AASS, ABLIM2, AC016739.2, AC243587.1, ACTA2, ACTN3, AKNAD1, ANKRD20A11P, ANKRD35, ANXA8L1, AP000705.8, ARSA, ATL1, AURKAP1, BATF, BLK, BTNL8, C8orf88, CAV1, CCDC112, CCDC73, CD300LB, CD5, CD63,
CD80, CDHR3, CEBPA, CENPE, CERCAM, CES1, CFC1, CHI3L2, CHN1, CICP27, COL5A3, CPA5, CPHL1P, CRACR2B, CRIP1, CRYBB2P1, CTB-134H23.3, CTC-429P9.4, CTD-2369P2.12, CTD-2545G14.7, CTSG, CYP4F29P, DAPK1, DEPDC1, DISP1,
DNAI3, DYNC2H1, ECHDC2, EFHB, ELP5, EMP1, ETV1, FABP5P7, FAS, FAXC, FCRL3, FGF11, FHDC1, FLACC1, FZD3, GABBR1, GABRE, GATM, GCSAM, GDF5-AS1, GLB1L3, GNAQ, GNL3LP1, GPR15, GPR183,
GSDMA, GSTM1, GSTM3, GSTM5, GZMH, H1-1, HAS3, HERC2P10, HLA-B, HLA-DMA, HLA-DMB, HLA-DPA1, HLA-DPB1, HLA-DQA1, HLA-DRA, HLA-DRB1, HLA-DRB3, HLX, HMGN2P5, HMOX1, HOXB7, IFITM3, IFT172, IGHV1OR15-1, IGHV1OR15-3,
INPP4B, ISL2, ISY1-RAB43, ITGA1, ITGAD, KCNK7, KIF27, KIFC3, KLF2, KLF5, KLF7, KLRA1P, KRT1, LDOC1, LGALS14, LIM2, LMCD1, LRRC1, LRRC43, LRRC63, MAF, MAL, MAPK11, MATCAP2, MEF2B,
MESP1, MLF1, MROH7-TTC4, MSC, MUSTN1, MYO6, NAAA, NAP1L2, NAPRT, NCF1C, NCR3LG1, NIPAL2, NPIPA5, NPM1P27, NSMF, NUAK1, PALLD, PAX8, PELO, PHB1P5, PHLPP2, PI4KAP1, PIWIL4, POTEI, POU5F1P6,
PPP1R14C, PRH1, PRKCB, PROK2, PRSS40A, PSRC1, PTPN18, PTPRK, PZP, PZP2P, RAB27B, RAB43P1, RDH5, RHBDL2, RHOB, RP11-1070B7.1, RP11-1070B7.2, RP11-1070B7.3, RP11-167N4.4, RP11-217O12.1, RP11-231N9.1, RP11-259G18.2, RP11-294C11.4, RP11-298A10.1, RP11-353N4.5,
RP11-458D21.5, RP11-475C16.1, RP11-61N20.3, RP11-631M6.3, RP11-641D5.1, RP11-665C16.9, RP11-887P2.3, RP3-449O17.1, RP4-603I14.3, RPL23AP42, RPL3P4, RYR1, S100A1, SEPTIN3, SETBP1, SHF, SIRPB1, SLC2A9, SLC75A1, SMIM43, SRRT, SYCP2, TBC1D3I, TBX20, TBXAS1,
TEKT3, TENM4, TIAM1, TLR5, TM4SF19, TMED7-TICAM2, TOP3BP1, TOX, TP73, TPRG1, TPX2, TRAT1, TRAV12-2, TRAV12-3, TRAV27, TRBV11-1, TRBV14, TRBV20-1, TRBV4-2, TRBV7-3, TRBV7-6, TRBV7-8, TRBV7-9, TRGC1, TRGC2,
TRGV2, TRGV4, TRGV5, TRGV5P, TRGV7, TRGV8, TRGV9, TRIM36, TRPA1, TRPS1, TTC38, TUBB6, USP32P1, UST, VDAC2P2, VIT, WASF1, WASH7P, WDR86, XPNPEP2, ZFP57, ZNF215, ZNF532, ZNF658, ZNF799

Set: Adoptively Transferred Cd19-Specific Adults GSE125881 1
Study: GSE125881
